BRD-K60219430_-666_A375_6.0_h_10.0_um
Homo sapiens, Harmonizome dataset LINCS L1000 CMAP Signatures of Differentially Expressed Genes for Small Molecules

Set type: small molecule perturbation
Association: gene-small molecule associations by differential expression of gene following small molecule perturbation
Measurement: gene expression by L1000 assay

Increased expression (14):
- BIN1 (bridging integrator 1)
- BLCAP (BLCAP apoptosis inducing factor)
- BLVRB (biliverdin reductase B)
- C1R (complement C1r)
- C1S (complement C1s)
- CLIC4 (CLIC family member 4)
- CYB5R1 (cytochrome b5 reductase 1)
- FADS1 (fatty acid desaturase 1)
- INSIG1 (insulin induced gene 1)
- MKRN1 (makorin ring finger protein 1)
- MOCOS (molybdenum cofactor sulfurase)
- SCD (stearoyl-CoA desaturase)
- SLC1A4 (solute carrier family 1 member 4)
- TBL1X (transducin beta like 1 X-linked)

Decreased expression (10):
AURKA, AURKB, BEX1, CCNB1, CENPA, CENPF, KPNA2, PHLDA1, PROM1, TOP2A
